# Pranidipine

Organism: Homo sapiens
Source: Enrichr library LINCS L1000 Chem Pert Consensus Sigs
Set type: genes differentially expressed after treatment with a drug or compound
Resource: https://maayanlab.cloud/sigcom-lincs/#/Download

Up-regulated or higher (245):
ABCB6, ABCC4, ABHD14A, ABHD6, ACADVL, ACSL5, ADGRG2, ADIRF, AEBP1, AGT, AHCYL1, AKR1C1, AKR1C2, AKR1C3, ALDH1A1, ALOX5, AOX1, AP3S1, APLP2, APMAP, APOC1, APOC2, APOL1, ASPN, ASS1,
ATP1A1, ATP6V0E2, ATXN1, AUP1, BAG2, BASP1, BHLHE41, BTBD3, C1QTNF3, C2CD5, CADPS2, CAPG, CCL4, CCN5, CCNG1, CCP110, CD36, CDKN2C, CEACAM1, CEMIP2, CHMP6, CHN2, CILP, CLEC2B, COL10A1,
COL11A1, COL5A2, COL6A3, COMP, CORO1A, COX7A1, CPE, CRABP2, CRISPLD2, CRYBG1, CTSK, CTSL, CXCL9, CYP1B1, DHRS2, DKK1, DUSP22, EGFL6, EIF2D, EMP3, EMX2, ENO2, ENPP1, ENPP4, EPHX1,
EPYC, ERAP1, ETFB, FABP4, FAH, FANCG, FBLN1, FBXO21, FCN1, FKBP11, FTH1, G0S2, GAA, GAS6, GDE1, GDF15, GLRX, GMPR, GPNMB, GPRASP1, GPX4, GREM1, GRIA2, GRN, GSDME,
GSS, GSTM3, GSTT1, GUSB, HBB, HCFC1R1, HDAC6, HERC5, HLA-B, HLA-F, HLTF, HMGCS2, HNRNPH3, ICMT, IDO1, IFI6, IFIT1, IFRD2, IL1RN, IL6R, IMPA2, INPP1, ISG15, ITM2A, KCNJ15,
KRT13, KRT19, LAMP3, LAMP5, LCK, LDLRAP1, LIG1, LMNA, LOX, LOXL1, LRRC15, LRRC17, LYPD3, MAN1C1, MAN2A1, MAPK1IP1L, MDK, ME3, MERTK, MFAP5, MFF, MID1, MMP19, MORC4, MRPS16,
MTCL1, MTUS1, MUC16, NBL1, NDRG3, NDUFAF3, NENF, NINL, NPC1, NPTX1, NR1H2, NTS, NUCB2, NUPR1, PARP2, PDE1A, PDGFRL, PDLIM3, PDLIM4, PFN2, PLAC8, PLBD1, PLD3, PLIN2, PLXNC1,
PNKP, PPARG, PPL, PRDX2, PROCR, PSMB9, QPRT, RAD51C, RCBTB2, REEP1, RFNG, RGS2, RNF114, RPIA, RPS4Y1, RPS6KA5, RRAGD, RYR1, S100A10, S100A2, S100A8, S100P, SCAND1, SCGB1D2, SCGB2A1,
SCML1, SDC1, SFN, SFRP4, SH3BP4, SLC22A5, SLC25A4, SLC7A8, SMURF2, SPON2, SPRR3, ST6GAL1, STAP2, STARD3, STXBP2, SULT1C2, TACSTD2, TBC1D4, TCFL5, TEX2, TGFBR3, THBS2, THBS4, TIAM1, TIMELESS,
TIPARP, TKTL1, TMEM147, TMEM38B, TMT1A, TNIK, TP53, TPSB2, TSC22D2, TSPYL5, TTC39A, TUBB4B, TUBG1, UCP2, UROD, VCAN, WFS1, WT1, ZFPM2, ZNF91

Down-regulated or lower (244):
ACAA2, ACTC1, ADGRL2, ADIPOR2, AGAP1, ANGPT1, ANKRD11, ANXA3, ARMCX6, ARPC4, ASCL1, ATF5, ATMIN, ATP5F1C, ATP6V1D, AUTS2, B4GALT1, BACE2, BAD, BAMBI, BLNK, BNIP3L, BPGM, BUD31, C7,
CCNA1, CCNG2, CCNI, CDC123, CDC42, CDH19, CDH2, CDK19, CEACAM6, CHEK1, CHMP4A, CHMP5, CHSY1, CIRBP, CITED2, CNOT4, COL4A2, COMMD8, CRCT1, CRIP2, CRIPT, CRK, CRYAB, CSTF3, CTSZ,
CUL3, CXCL13, CXCL2, CXCL6, CYB5R2, DEFB4A, DENND1B, DEPTOR, DLK1, DNAJB6, DNAJC12, DPYSL2, DYNLL1, E2F5, EAPP, ECHDC1, EIF5, EN1, ENC1, EPHA3, ESRP1, EXOC5, EXOSC4, FABP7, FADS3,
FEZ1, FGG, FJX1, FLG, FOXG1, FPGS, FUT8, FXR1, GABRP, GAL, GDI2, GNAI1, GNAI3, GOLT1B, GPC1, GPM6B, GPRC5A, HADH, HBD, HDAC9, HGF, HIP1, HIPK3, HMOX1, HOXC6,
HS3ST3A1, HSPA6, HSPA8, ICA1, ID2, ID4, IKBKE, INTS3, IRF4, JAG1, JMJD6, KCNN2, KPNA4, KRT1, KRT81, LAMTOR3, LMO4, LRRN3, LSM1, LUM, MAFB, MAL, MAP4K4, MAP7, MAPKAPK5,
MARCKS, MAX, MBD2, MBNL1, MCM10, MED6, MEX3C, MIA, MMP10, MNAT1, MOB4, MPO, MREG, MRTO4, MT1F, MT1X, MTHFD2L, MXI1, MYB, NFE2, NPTX2, NPY1R, NT5C2, OBSL1, ODC1,
OPN3, ORC1, P3H2, PAFAH1B1, PCSK6, PDCD10, PDGFC, PDLIM1, PDZK1IP1, PFKFB3, PFKP, PGAM1, PGGHG, PGK1, PLK1, PMP2, POLR2G, POT1, PPP6C, PROM1, PSMA2, PWP1, RAN, RBM25, RBM3,
RHOA, RNASE2, RND3, RNF44, RPA3, RRP15, RSL1D1, RSL24D1, RUVBL1, S100B, SCEL, SCRG1, SCYL2, SDC3, SEC24B, SERINC1, SERPINB1, SINHCAF, SLC12A2, SLC1A1, SLC2A6, SLC39A14, SMC4, SNX6, SORBS2,
SPRY1, SPRY2, SRP72, STC2, STK39, STN1, STX8, SWAP70, SYBU, SYNCRIP, SYNPO, SYT1, TAGLN2, TCL1A, TFRC, TGFB2, TGM3, TIMM9, TM4SF4, TMEM135, TMSB15A, TNFSF10, TNIP1, TNS3, TOB1,
TOM1L1, TRIM24, TRPS1, TSPAN13, TUBA1A, TUBB2B, TWIST1, UBE3B, UFM1, UGT2B15, USP15, VAMP8, VNN1, VPS4B, WASF2, ZC3H12A, ZDHHC6, ZNHIT1, ZNHIT6
